Gene set: MAPK14
Organism: Homo sapiens
Source: Harmonizome dataset CM4AI KOLF21J CRISPRi Gene Perturbation Atlas
Set type: gene perturbation
Association: gene-gene perturbation associations by differential expression of gene A following perturbation of gene B
Measurement: gene expression by RNA-seq
mitogen-activated protein kinase 14. The protein encoded by this gene is a member of the MAP kinase family. MAP kinases act as an integration point for multiple biochemical signals, and are involved in a wide variety of cellular processes such as proliferation, differentiation, transcription regulation and development. This kinase is activated by various environmental stresses and proinflammatory cytokines. The activation requires its phosphorylation by MAP kinase kinases (MKKs), or its autophosphorylation triggered by the interaction of MAP3K7IP1/TAB1 protein with this kinase. The substrates of this kinase include transcription regulator ATF2, MEF2C, and MAX, cell cycle regulator CDC25B, and tumor suppressor p53, which suggest the roles of this kinase in stress related transcription and cell cycle regulation, as well as in genotoxic stress response. Four alternatively spliced transcript variants of this gene encoding distinct isoforms have been reported. [provided by RefSeq, Jul 2008] (NCBI Entrez Gene Database, 1432)

Increased expression (256):
CLEC18A, MYCT1, SFXN3, CFAP65, CAMK1G, BHLHE40, ZNF99, CFAP299, BRINP2, SP140, VN1R2, SMIM23, NFAM1, ACE2, WNT16, ALOX15, KRT17, FER1L6, CPZ, NLRP14, CNGB1, SOX1, KIAA1755, DNMT3L, CSRP3,
VTN, CDH5, CHRND, CD6, FOXQ1, SIX3, CYP26C1, FRMD7, AZGP1, USH1G, NRN1, PLA2G15, NYAP2, CENPL, CHRNG, PNLDC1, SLC46A3, ABCA6, NEU4, PRDM16, MMP20, KRT77, SLC23A3, TMEM127, DPPA3,
FOLR3, PAX3, ZNF106, OR2J3, ASPDH, SCGB3A1, STEAP4, OSR2, OR2AG1, TDO2, HIC1, C1orf141, CIMAP1B, PROP1, CD300LF, GPR35, CNNM1, MYH1, VN1R1, ZNF226, ASB11, TBC1D3B, OR6F1, LMNTD1, GBP6,
GIPC3, SRARP, H3C13, STPG3, MAJIN, DIPK1C, BNIP5, PLAAT2, TMEM275, CCDC9B, H2BC1, SPATS1, PROZ, DOK7, IL6, ZIC4, LRIT3, CYP3A4, ULBP1, CD79A, SPMIP3, C5orf52, ARL5C, PRB4, LIPC,
APOBEC1, CFAP45, SPATA22, UGT2B4, CD70, ARL14EPL, BEST3, C6, CELA2A, NR0B1, EXOC3L4, CREB3L3, C1QTNF9, OR2A1, SCIN, UBXN10, PHOSPHO1, NGB, SLC4A1, ZNF366, NPPA, GAL3ST2, ITGB7, KLK7, HTR2A,
DOC2B, TOPAZ1, PGR, SOSTDC1, GFRAL, NUTM2D, ACKR2, ANKRD53, TRIM29, TDRD10, NIM1K, LRRC25, GML, WFDC8, CALHM3, URAD, TPSB2, TRIM50, MAGEE2, DRD2, CAMK2A, CCL19, ISL1, AKR1B15, THBD,
CERKL, TESPA1, MAMDC4, HHATL, OR9A2, CYSLTR1, RSPH10B, SLITRK1, TRPM5, RNF148, TEX36, CD34, SLC38A11, NKPD1, ESPNL, FOXG1, PCDHAC2, C1orf185, NLRP9, AREG, PITX3, SMPD3, DRC7, FXYD4, TSPAN16,
LRRC31, PRAP1, FITM1, CAPSL, RHAG, OR14A16, LRRC74B, RBBP8NL, TCAP, RGS4, PIK3R6, CIB4, SLC51B, CGA, GRAPL, CUL4A, REC114, UBE2K, HAX1, ANKRD55, RBBP9, FABP12, NCKAP1, CREBRF, CTNNA2,
SRCIN1, TMCO1, ODF2L, ZBTB26, DDX19A, AASDHPPT, USP53, CLEC2D, RUBCN, GPR3, ZNF333, AMFR, ATP2A2, SLC66A1, C1QTNF3, PLCL1, C2CD2L, ATP5PD, TOM1L2, RAD1, SLC35F1, GPATCH2, PTPRZ1, KIAA0319, DUSP6,
RIMS2, MEIS3, JAK2, ATP6V0A2, MFAP3L, CRHR2, ZNF749, PLCE1, FRMD4A, MICB, FBLN2, SERTAD2, CLTC, LDB2, PRICKLE1, ADAT2, XG, DCDC2C, HECW1, PLA2G7, SKIDA1, ZNF407, IPO7, XRRA1, GTF2H4,
EZH1, ZNF142, PUS7L, CTR9, SMAD5, NETO1

Decreased expression (153):
TCIRG1, SPAST, RPLP0, SIRT2, FAM78A, RSPO2, RAG2, LGALS8, MRPS18A, CD1D, LRRC66, MRPS24, ZC3H13, SPINK2, CCN2, CASP8, RPUSD2, TGFB1I1, ELF3, NKAIN2, GAPDHS, HPCA, MYH7B, HAP1, TOMM7,
JCAD, RPS19, SLCO1A2, EYA4, RFXANK, HBA1, ADAM29, SPRR2F, HSD3B7, RBP4, LCN15, UBE2U, SUSD2, TLR5, ADAT3, GSTT2, ZBTB16, TRPC5OS, REXO4, KLLN, TUBB2B, CIROZ, CHAD, MARCHF10, MUCL3,
RANBP3L, FXYD2, VWA3A, GJA4, ITGA11, STKLD1, CCNI2, C17orf113, STRIT1, PLA2G2A, CELF6, COX7B2, CARD6, ECM1, CORO6, STYXL2, SLC4A9, EBF2, ZNF541, SYCP2, MAPK14, H2AZ2, FXR2, HADHB, CABLES1,
GPRIN3, ZNRD2, SBK1, NRBP2, GNG5, FAM32A, TIGD6, DHDH, CCDC178, RPS18, ZFYVE19, PHLDA3, KRT8, HNRNPLL, MTPN, BOP1, ARMCX3, MOCOS, RNPS1, DPH5, ZSCAN32, CCDC124, THOC7, FAM89B, PDE8A,
FZD9, NDOR1, CTXN1, ALAS1, UPK1A, SERF1A, IFT140, LIX1L, RPL39, MYRFL, PHKG1, TFDP1, FSD2, TOR2A, INAVA, CIAPIN1, EIF4A1, ZNF540, AXDND1, PDPK1, CORO7, NOCT, NT5C, RFFL, ACVR1,
ZNF609, RIBC2, RPS9, ANKRD7, RPS23, MAP2K5-DT, KIF9, ATP5MF, COX20, IQANK1, RARS2, KRT10, ZSWIM4, KRT18, PRKCI, GRN, FTH1, ARHGEF3, STX7, POLR2J, RFX8, TEDC2, C5orf47, CPT1B, NFX1,
HIF1AN, ZNF724, MCC
